C7orf50
Homo sapiens, CM4AI KOLF21J CRISPRi Gene Perturbation Atlas, Harmonizome

Up-regulated genes (222):
CEBPA SYNGR4 LYNX1 ABCG8 PHOSPHO1 PLN APOC4 DLK1 F7 GALNT9 KCNK9 ANGPTL7 LRRK2 PLAAT4 PLEKHG4B NR5A1 POTEF EMP2 RIOK1 ZP4 ASB14 CPO LIN54 NHERF4 RASGRP3
COLEC10 LAMB4 CT55 GABRA2 OR51B2 C1orf146 SDR16C5 AGTR1 IZUMO4 HERPUD2 ZAR1 ZNG1A OR52B4 PADI3 RNPS1 OR10AG1 MAGIX KLK15 CLEC6A NOX3 SYT15 GTF2A1L POTEI RHOXF1 HRH1
UNC13C TEX12 IFI16 MBD3L3 KISS1 TACSTD2 DSG3 SCAMP5 BDKRB2 RHCG C11orf86 XPR1 ARL5C SLC23A1 RNF220 C1orf162 P2RY8 GBA3 NYX MTHFSD SYT5 CD37 CCDC121 DNAJC8 SLC37A4
C1orf87 PGR MEGF8 CCDC8 TDRD10 VSIR KCNE5 TBXT SACK1A ST6GALNAC1 ADAMTSL2 NFIA C22orf15 NT5E PTGS1 GLS2 EMCN PIWIL1 VWA7 ITIH2 NOX1 EDN3 GALNT4 POU4F1 LMOD3
SIX3 LY6S BMP3 PDE6C HGFAC LGALS4 GREB1L TPTE PRDM9 DNAL1 SPEF1 ELFN2 OR56A4 PRTN3 H2BC1 CIDEA ZCCHC18 TUBA3D PTP4A3 FCRLB TBCC MUCL1 ZNF444 DCAF12L2 COLEC11
RNF113B CIAO3 AWAT1 COL22A1 UBXN10 CD2BP2 MRPL51 DQX1 GPRASP3 PITPNM2 CLDN5 GABRB1 SIAH3 CCDC24 PTX3 ZNF575 ACSM4 KLHL3 SPMIP8 ADAT3 EFHC1 CLRN1 GDF10 UROC1 NPPA
PPP1R27 PRR29 APOF STUM CSTA ZP2 NSD3 NBPF15 FRK SLC9A2 SAP130 PNOC MPIG6B IRF8 PGA5 GSTO1 GPR83 C1QL2 PODN USHBP1 TH ERVW-1 ITK SULT1E1 GLT6D1
FAM209A TMEM71 TCF21 PLA2G4D TAS2R46 SYNE3 CPB1 TEKT2 S100G C4orf46 KLHL33 CELA2A PLA2G10 DDC CEMP1 GASK1B BLNK PRR15L LRRC10B PRICKLE4 BBS12 OIT3 PRL PDE4B RPUSD3
MUSK TRIM74 NPPC CXorf58 CMA1 XCL1 PDE1B TMEM254 SLC10A5 LCN15 OR2A1 TEX52 C6orf62 CD80 PITX2 MEP1A SLC25A41 SLC45A2 C10orf105 NFAM1 PLA2G7 NPB
